# BRD-K90675978

Organism: Homo sapiens
Source: Harmonizome dataset LINCS L1000 CMAP Chemical Perturbation Consensus Signatures
Set type: small molecule perturbation
Association: gene-small molecule associations by differential expression of gene following small molecule perturbation
Measurement: gene expression by L1000 assay

Increased expression (192):
BBS1, SMC3, SLC39A8, TENM4, NFKB1, FTSJ1, FLOT1, VIM, ARHGAP1, PLCB4, TRIO, SCARF1, HEG1, FOLR1, LRRK1, CLIP1, SMARCAL1, MACF1, SERPINB1, LAMC1, EXOC2, KAT7, CYTIP, DPP3, LRRC32,
PDGFRB, ERAP1, SLC12A8, DOCK9, ANKS1A, TGM2, SLC29A2, ITGA4, CD53, FNDC3B, MYOF, CSF1, RSF1, KTN1, WDR1, P2RX4, MMP7, TLE1, ACTB, INTS9, TM9SF4, LXN, TNIP2, PPP2CB, SNTB1,
RBM15B, PFN1, GUCY1A2, DNAJC13, EHD2, SLC2A6, SMURF1, LY75, MTHFD1, SEC14L1, ST6GAL1, DPH2, PMPCA, WFDC2, TFE3, MYH10, CYBB, UXT, SPART, TAC3, NAA15, ARAP1, PAM, BACE1, UCP2,
OLFML2A, PLPP2, SMAD7, CHST2, POU2AF1, TNIK, ARL2, TRIM44, SMAGP, SENP6, ADAMTSL3, PIP4K2A, FLII, TP53BP2, RALBP1, JCHAIN, RTN4, ARMCX2, SYNE3, NSD2, MMS19, CRIM1, WIPF1, PFKM, RAB1B,
ATP2B4, MBOAT2, MBTPS1, TOR4A, NMRK1, HOXB2, GIMAP4, DOCK2, PABPC1, CDHR1, ORAI3, CEACAM6, IL15RA, SPATS2L, CAMSAP1, H6PD, SLAMF1, SFTPB, TMEM43, SETBP1, RSAD1, COL4A1, OR7C1, IGF1R, SYNJ2,
ITPR3, TMCO6, PPME1, CD207, OXSR1, KRT18, LTBP2, GBP1, ALG8, CYFIP1, RBPMS, PFKP, SLC9A7, SLCO2A1, RNLS, FAM107A, ALOX5AP, VPS52, ECPAS, C2CD3, KANK2, PXN, STAC, PRB3, MSN,
SEPTIN11, TSC1, SPRY1, PZP, ADD1, PAAF1, ATM, KCNJ2, PRB4, CAPN2, TFPI, BHLHE40, GALNT2, PARP1, ACTC1, SSRP1, SORBS2, HIP1, IL21, PSG7, CLCN6, GTPBP4, UBAP2L, RNF220, SPTA1,
DNASE1L1, PDE6B, DUSP5, SLC39A2, PLOD3, PRKCQ, C3, CD69, CYLD, TRIP6, SLC2A3, TMC6, AXL, MSRB2, ANK1, MUC1, CALR

Decreased expression (217):
PEPD, FAABTP, TRAIP, CEBPA, POLR2D, SPC25, CRYBB2P1, HUS1, FKBP14, EXO1, LANCL2, RWDD2A, EMC9, PAX3, EIF5A2, ATXN7L1, NDUFA9, GTF2E1, DEFB126, CENPM, PSPN, RPS9, DNMT3L, ZNF362, GNMT,
CENPA, CYP4F2, CBX8, INTS15, SNRPD3, TIGAR, OSBPL8, PARPBP, SNX11, LRRC49, SIVA1, POP7, NSUN3, DCXR, GID8, BRINP3, WDR25, NCAPH2, CCK, REG1B, OAZ2, CDH10, ATAD5, RPUSD2, SDS,
RAD51AP1, E2F1, SMARCD2, ORC6, CENPBD2P, TLX3, ORC5, TUBB4A, RANBP6, H4C1, THOC5, ABHD10, NUDT2, CENPQ, H4C7, RIBC2, FAM162A, AAGAB, NDUFB8, MFSD11, N4BP2L2, GPC5, CENPN, THAP7, IGFLR1,
OXSM, ATP6V0B, NUP58, KATNA1, KIF22, TYROBP, EIF4A1, UTP6, TRMU, IL1R2, ZBTB48, H1-3, ASIP, CADM1, CDC6, ARL6IP1, EPHB4, LEMD3, GPRASP3, ILKAP, NUDT1, PCSK1N, SLC15A1, MRPL35, CIRBP,
CITED1, MRPS11, DGAT1, DYRK4, LSM8, ZSCAN12, RTCB, HOXD9, OSBPL2, PHEX, TRIM15, GPR173, CWH43, NEIL3, SKA1, NFE2, MLNR, SCNM1, KIF18A, MXD3, ZNF3, LINC01587, GPATCH1, CDC25C, ASGR2,
CRYBB2, CMC2, SI, ATXN7L3B, ASB4, PIP5K1A, GUK1, GALR2, EIF4E2, SDHAF1, GRIN2C, DRG1, LRRC3, CEBPG, REG1A, MRM2, CHAF1B, GTSE1, AKIRIN1, CYP3A5, DOT1L, MYCNOS, PTPRH, CASZ1, SPAG11B,
KLHL11, WDR76, DPF1, MIS12, DUSP21, HAGH, SNAP29, BMP7, SYK, ASNSD1, FAM120C, PPP1R2C, PITX3, HOXD10, PARD6A, RLBP1, DDT, PPCDC, DTYMK, NDC1, LIN7B, CCDC177, NKX3-2, ABCG5, MCAT,
ELP5, CCT8L2, DUSP9, NCAPH, PITPNB, CHCHD2, FBXO5, PPP1R1A, RBFOX1, FBXO9, NSL1, RAB5IF, ASTE1, ZCCHC10, RHBDD3, ATP5F1E, TREX2, TOX4, TMEM106C, MRS2, UFD1, ADGRB2, BZW2, KCNK13, CPVL,
TCEAL2, RNF41, PPFIA3, MRPL41, MNS1, ANGPT4, ZNF771, PODXL2, CBX3, SULT4A1, ZNF16, BNIP1, SPINK4, C2orf72, NDST3, NAGK, SLC31A1
